Organism: Homo sapiens
Source: Enrichr library LINCS L1000 Chem Pert
Set type: genes differentially expressed after treatment with a drug or compound
Resource: https://clue.io/

Up-regulated or higher (76):
- IDUA (alpha-L-iduronidase)
- B9D1 (B9 domain containing 1)
- PTK2B (protein tyrosine kinase 2 beta)
- CDK10 (cyclin dependent kinase 10)
- CYP51A1 (cytochrome P450 family 51 subfamily A member 1)
- ADAP1 (ArfGAP with dual PH domains 1)
- NCR3 (natural cytotoxicity triggering receptor 3)
- IDH1 (isocitrate dehydrogenase (NADP(+)) 1)
- PPFIBP1 (PPFIB scaffold protein 1)
- AMZ2 (archaelysin family metallopeptidase 2)
- DCAF11 (DDB1 and CUL4 associated factor 11)
- LDB1 (LIM domain binding 1)
- SHTN1 (shootin 1)
- CAMK2B (calcium/calmodulin dependent protein kinase II beta)
- CLTA (clathrin light chain A)
- COMT (catechol-O-methyltransferase)
- BABAM1 (BRISC and BRCA1 A complex member 1)
- FZD1 (frizzled class receptor 1)
- AGO2 (argonaute RISC catalytic component 2)
- CBLL1 (Cbl proto-oncogene like 1)
- FRS2 (fibroblast growth factor receptor substrate 2)
- CIB2 (calcium and integrin binding family member 2)
- PLEKHM1 (pleckstrin homology and RUN domain containing M1)
- TLL2 (tolloid like 2)
- MYO9B (myosin IXB)
- RREB1 (ras responsive element binding protein 1)
- FPGS (folylpolyglutamate synthase)
- IGKC (immunoglobulin kappa constant)
- APBA1 (amyloid beta precursor protein binding family A member 1)
- C2CD2L (C2CD2 like)
- CHRDL1 (chordin like 1)
- GTF2H2B (general transcription factor IIH subunit 2B (pseudogene))
- MAP2K2 (mitogen-activated protein kinase kinase 2)
- ATOSB (atos homolog B)
- CIZ1 (CDKN1A interacting zinc finger protein 1)
- NPHS2 (NPHS2 stomatin family member, podocin)
- ARID5B (AT-rich interaction domain 5B)
- CFH (complement factor H)
- CASP10 (caspase 10)
- ARHGAP35 (Rho GTPase activating protein 35)
- TCF12 (transcription factor 12)
- ARIH1 (ariadne RBR E3 ubiquitin protein ligase 1)
- FOXF1 (forkhead box F1)
- BAZ2A (bromodomain adjacent to zinc finger domain 2A)
- AGRN (agrin)
- ZNF91 (zinc finger protein 91)
- PTGDR (prostaglandin D2 receptor)
- SLC26A1 (solute carrier family 26 member 1)
- VCAM1 (vascular cell adhesion molecule 1)
- IFT122 (intraflagellar transport 122)
- DNAJC6 (DnaJ heat shock protein family (Hsp40) member C6)
- LAMB4 (laminin subunit beta 4)
- C1orf35 (chromosome 1 open reading frame 35)
- TMT1A (thiol methyltransferase 1A)
- SYK (spleen associated tyrosine kinase)
- HCG4B (HLA complex group 4B)
- ABI3BP (ABI family member 3 binding protein)
- CDS2 (CDP-diacylglycerol synthase 2)
- GRWD1 (glutamate rich WD repeat containing 1)
- ECEL1 (endothelin converting enzyme like 1)
- PPP2R5B (protein phosphatase 2 regulatory subunit B'beta)
- GLP1R (glucagon like peptide 1 receptor)
- FOXG1 (forkhead box G1)
- DERA (deoxyribose-phosphate aldolase)
- ELP4 (elongator acetyltransferase complex subunit 4)
- PIK3R3 (phosphoinositide-3-kinase regulatory subunit 3)
- DECR2 (2,4-dienoyl-CoA reductase 2)
- ABI2 (abl interactor 2)
- P4HA2 (prolyl 4-hydroxylase subunit alpha 2)
- GNB5 (G protein subunit beta 5)
- HUS1 (HUS1 checkpoint clamp component)
- NOP14-AS1 (NOP14 antisense RNA 1)
- DLGAP2 (DLG associated protein 2)
- CAPN10 (calpain 10)
- CNPPD1 (cyclin Pas1/PHO80 domain containing 1)
- DPM2 (dolichyl-phosphate mannosyltransferase subunit 2, regulatory)

Down-regulated or lower (92):
AASDHPPT, ABCD3, ABCG1, ACAA1, ACRV1, ADAM12, ADM, AGER, AGFG2, AMD1, ANK2, ANXA11, APBB2, ARHGAP25, ARMH3, ARSD, ARSJ, ASPHD1, ATP2B3, ATP6V1D, AURKA, B4GALT3, BAIAP3, BCR, BMAL1,
BSPRY, C22orf31, CALCA, CAMSAP1, CCDC88A, CD7, CDC27, CHD8, CISD1, CLEC7A, CNGB3, COASY, CPNE3, CYLD, DGCR6L, DIDO1, DPF2, DYRK1B, DYRK2, EIF5A, EML3, EPS8, FAM149B1, FGA, FNBP1,
FNDC3A, GBP1, GRM2, GYPA, IFI44L, IGF2R, IL22RA1, IPO9, ITGB3BP, KIAA0485, KLHL21, KRAS, KRT10, MAP1LC3B, MELK, MTCL1, MYCBP2, NOP16, NPBWR2, NPC1, NPEPL1, NRAS, NRIP3, PKLR, PMP22,
PODNL1, PYGL, RAB11FIP2, RAB3GAP1, RECK, REEP4, SLC5A6, SLF2, SMYD3, SOX11, TCERG1, TMEM109, TOP2A, UBE3C, URI1, ZBTB3, ZDHHC6

Gene list: CPC006 NCIH2073 6H-ku 0060648 trihydrochloride-10.0
